Organism: Homo sapiens
Source: Enrichr library LINCS L1000 Chem Pert
Set type: genes differentially expressed after treatment with a drug or compound
Resource: https://clue.io/

Up-regulated or higher (65):
- ARID4B (AT-rich interaction domain 4B)
- PAX4 (paired box 4)
- MBNL1 (muscleblind like splicing regulator 1)
- BICD1 (BICD cargo adaptor 1)
- IGF1R (insulin like growth factor 1 receptor)
- PIGF (phosphatidylinositol glycan anchor biosynthesis class F)
- ADH5 (alcohol dehydrogenase 5 (class III), chi polypeptide)
- IER3IP1 (immediate early response 3 interacting protein 1)
- BRCA2 (BRCA2 DNA repair associated)
- ID4 (inhibitor of DNA binding 4)
- APEH (acylaminoacyl-peptide hydrolase)
- UBR7 (ubiquitin protein ligase E3 component n-recognin 7)
- NPDC1 (neural proliferation, differentiation and control 1)
- ZSWIM1 (zinc finger SWIM-type containing 1)
- ATRAID (all-trans retinoic acid induced differentiation factor)
- LAMB4 (laminin subunit beta 4)
- NEMP1 (nuclear envelope integral membrane protein 1)
- TPI1 (triosephosphate isomerase 1)
- PRPF18 (pre-mRNA processing factor 18)
- ITPK1 (inositol-tetrakisphosphate 1-kinase)
- ISG20L2 (interferon stimulated exonuclease gene 20 like 2)
- HNRNPA3 (heterogeneous nuclear ribonucleoprotein A3)
- NPPB (natriuretic peptide B)
- ALDH1A3 (aldehyde dehydrogenase 1 family member A3)
- CCND2 (cyclin D2)
- CAMK2B (calcium/calmodulin dependent protein kinase II beta)
- PTK2B (protein tyrosine kinase 2 beta)
- PNP (purine nucleoside phosphorylase)
- ASH1L (ASH1 like histone lysine methyltransferase)
- L1CAM (L1 cell adhesion molecule)
- ASCL3 (achaete-scute family bHLH transcription factor 3)
- ENDOU (endonuclease, poly(U) specific)
- CPD (carboxypeptidase D)
- WFDC8 (WAP four-disulfide core domain 8)
- CDHR1 (cadherin related family member 1)
- TBC1D1 (TBC1 domain family member 1)
- PLCE1 (phospholipase C epsilon 1)
- ASMTL (acetylserotonin O-methyltransferase like)
- CTBP2 (C-terminal binding protein 2)
- BHLHE40 (basic helix-loop-helix family member e40)
- OLFML2B (olfactomedin like 2B)
- IMPG1 (interphotoreceptor matrix proteoglycan 1)
- ATXN10 (ataxin 10)
- CDC42EP4 (CDC42 effector protein 4)
- EXT1 (exostosin glycosyltransferase 1)
- ABCC5 (ATP binding cassette subfamily C member 5)
- OTOF (otoferlin)
- RBMS1 (RNA binding motif single stranded interacting protein 1)
- MPP3 (MAGUK p55 scaffold protein 3)
- CEP76 (centrosomal protein 76)
- TRIB3 (tribbles pseudokinase 3)
- CAPG (capping actin protein, gelsolin like)
- PPP6R1 (protein phosphatase 6 regulatory subunit 1)
- ARHGEF10 (Rho guanine nucleotide exchange factor 10)
- SPDL1 (spindle apparatus coiled-coil protein 1)
- MLNR (motilin receptor)
- PATJ (PATJ crumbs cell polarity complex component)
- ATXN2L (ataxin 2 like)
- APOC4 (apolipoprotein C4)
- CAPN10 (calpain 10)
- FAM234B (family with sequence similarity 234 member B)
- IDS (iduronate 2-sulfatase)
- LOX (lysyl oxidase)
- RAB14 (RAB14, member RAS oncogene family)
- TLE4 (TLE family member 4, transcriptional corepressor)

Down-regulated or lower (141):
- AASDHPPT (aminoadipate-semialdehyde dehydrogenase-phosphopantetheinyl transferase)
- ABCG1 (ATP binding cassette subfamily G member 1)
- ACADL (acyl-CoA dehydrogenase long chain)
- ACAT2 (acetyl-CoA acetyltransferase 2)
- ACTB (actin beta)
- ACTC1 (actin alpha cardiac muscle 1)
- ADAMTS9 (ADAM metallopeptidase with thrombospondin type 1 motif 9)
- ADI1 (acireductone dioxygenase 1)
- ADRB2 (adrenoceptor beta 2)
- AGXT (alanine--glyoxylate aminotransferase)
- ALDH3B1 (aldehyde dehydrogenase 3 family member B1)
- ALOXE3 (arachidonate epidermal lipoxygenase 3)
- AMD1 (adenosylmethionine decarboxylase 1)
- ANK2 (ankyrin 2)
- ANKRD36BP2 (ankyrin repeat domain 36B pseudogene 2)
- ANPEP (alanyl aminopeptidase, membrane)
- ANXA11 (annexin A11)
- ANXA3 (annexin A3)
- APC2 (APC regulator of Wnt signaling pathway 2)
- ARIH2 (ariadne RBR E3 ubiquitin protein ligase 2)
- ARMH3 (armadillo like helical domain containing 3)
- ARRB2 (arrestin beta 2)
- ASMT (acetylserotonin O-methyltransferase)
- ATP7A (ATPase copper transporting alpha)
- ATXN7L1 (ataxin 7 like 1)
- AUP1 (AUP1 lipid droplet regulating VLDL assembly factor)
- BABAM2 (BRISC and BRCA1 A complex member 2)
- BACE2 (beta-secretase 2)
- BCAP29 (B cell receptor associated protein 29)
- BCLAF1 (BCL2 associated transcription factor 1)
- BLK (BLK proto-oncogene, Src family tyrosine kinase)
- BTC (betacellulin)
- BTF3 (basic transcription factor 3)
- C6orf62 (chromosome 6 open reading frame 62)
- CAPNS1 (calpain small subunit 1)
- CAPRIN1 (cell cycle associated protein 1)
- CASP2 (caspase 2)
- CCDC15 (coiled-coil domain containing 15)
- CCDC33 (coiled-coil domain containing 33)
- CCHCR1 (coiled-coil alpha-helical rod protein 1)
- CCNC (cyclin C)
- CCT3 (chaperonin containing TCP1 subunit 3)
- CCT8L2 (chaperonin containing TCP1 subunit 8 like 2)
- CCZ1 (CCZ1 vacuolar protein trafficking and biogenesis associated)
- CD207 (CD207 molecule)
- CD24 (CD24 molecule)
- CD3G (CD3 gamma subunit of T-cell receptor complex)
- CD6 (CD6 molecule)
- CD7 (CD7 molecule)
- CD8B (CD8 subunit beta)
- CENPM (centromere protein M)
- CEP83 (centrosomal protein 83)
- CES3 (carboxylesterase 3)
- CHD3 (chromodomain helicase DNA binding protein 3)
- CHRNG (cholinergic receptor nicotinic gamma subunit)
- CIRBP (cold inducible RNA binding protein)
- CISD1 (CDGSH iron sulfur domain 1)
- CLBA1 (clathrin binding box of aftiphilin containing 1)
- CLDN5 (claudin 5)
- CLIC4 (CLIC family member 4)
- CMAHP (cytidine monophospho-N-acetylneuraminic acid hydroxylase, pseudogene)
- CNOT4 (CCR4-NOT transcription complex subunit 4)
- CNTLN (centlein)
- COASY (Coenzyme A synthase)
- COPE (coat protein complex I subunit epsilon)
- CPNE3 (copine 3)
- CREBBP (CREB binding lysine acetyltransferase)
- CREBZF (CREB/ATF bZIP transcription factor)
- CSGALNACT2 (chondroitin sulfate N-acetylgalactosaminyltransferase 2)
- CSNK1D (casein kinase 1 delta)
- CSTF1 (cleavage stimulation factor subunit 1)
- CTNNA3 (catenin alpha 3)
- DCPS (decapping enzyme, scavenger)
- DENR (density regulated re-initiation and release factor)
- DNASE2 (deoxyribonuclease 2, lysosomal)
- DTNA (dystrobrevin alpha)
- DUSP3 (dual specificity phosphatase 3)
- DUSP4 (dual specificity phosphatase 4)
- EBP (EBP cholestenol delta-isomerase)
- EEF1D (eukaryotic translation elongation factor 1 delta)
- EGFR (epidermal growth factor receptor)
- EID1 (EP300 interacting inhibitor of differentiation 1)
- ELP5 (elongator acetyltransferase complex subunit 5)
- EPB41L1 (erythrocyte membrane protein band 4.1 like 1)
- EPHB3 (EPH receptor B3)
- ESS2 (ess-2 spliceosome associated protein)
- ETF1 (eukaryotic translation termination factor 1)
- EVX1 (even-skipped homeobox 1)
- EXO5 (exonuclease 5)
- EXOC6B (exocyst complex component 6B)
- FBRS (fibrosin)
- FLOT1 (flotillin 1)
- FLT1 (fms related receptor tyrosine kinase 1)
- FMO2 (flavin containing dimethylaniline monoxygenase 2)
- FN1 (fibronectin 1)
- FUBP1 (far upstream element binding protein 1)
- GAR1 (GAR1 ribonucleoprotein)
- GBE1 (1,4-alpha-glucan branching enzyme 1)
- GDNF (glial cell derived neurotrophic factor)
- GFI1B (growth factor independent 1B transcriptional repressor)
- H2AC11 (H2A clustered histone 11)
- H4C4 (H4 clustered histone 4)
- HADHB (hydroxyacyl-CoA dehydrogenase trifunctional multienzyme complex subunit beta)
- HAVCR1 (hepatitis A virus cellular receptor 1)
- IKBKB (inhibitor of nuclear factor kappa B kinase subunit beta)
- IMPDH1 (inosine monophosphate dehydrogenase 1)
- INPP1 (inositol polyphosphate-1-phosphatase)
- IPO13 (importin 13)
- KHDC4 (KH domain containing 4, pre-mRNA splicing factor)
- KYAT3 (kynurenine aminotransferase 3)
- LBR (lamin B receptor)
- LSR (lipolysis stimulated lipoprotein receptor)
- MAPK13 (mitogen-activated protein kinase 13)
- MEF2C (myocyte enhancer factor 2C)
- METRN (meteorin, glial cell differentiation regulator)
- MNAT1 (MNAT1 component of CDK activating kinase)
- MRPS16 (mitochondrial ribosomal protein S16)
- MTCL1 (microtubule crosslinking factor 1)
- MYDGF (myeloid derived growth factor)
- MYL9 (myosin light chain 9)
- NALF2 (NALCN channel auxiliary factor 2)
- NRCAM (neuronal cell adhesion molecule)
- OPLAH (5-oxoprolinase, ATP-hydrolysing)
- PCMT1 (protein-L-isoaspartate (D-aspartate) O-methyltransferase)
- PIN1 (peptidylprolyl cis/trans isomerase, NIMA-interacting 1)
- PIP4K2B (phosphatidylinositol-5-phosphate 4-kinase type 2 beta)
- PLXND1 (plexin D1)
- RAI14 (retinoic acid induced 14)
- RETREG2 (reticulophagy regulator family member 2)
- RRN3 (RNA polymerase I transcription factor RRN3)
- RSRP1 (arginine and serine rich protein 1)
- SKIC8 (SKI8 subunit of superkiller complex)
- TM9SF3 (transmembrane 9 superfamily member 3)
- TMCO1 (transmembrane and coiled-coil domains 1)
- TMEM267 (transmembrane protein 267)
- TPD52L2 (TPD52 like 2)
- TSPAN6 (tetraspanin 6)
- WASHC4 (WASH complex subunit 4)
- WDR83OS (WD repeat domain 83 opposite strand)
- WIPI1 (WD repeat domain, phosphoinositide interacting 1)
- ZNF586 (zinc finger protein 586)

Gene set: CPC009 MCF7 24H-BRD-K96704648-10.0
